BRD-K69840642_HDAC6 inhibitor ISOX_HCT116_6.0_h_10.0_um
Homo sapiens, Harmonizome dataset LINCS L1000 CMAP Signatures of Differentially Expressed Genes for Small Molecules

Set type: small molecule perturbation
Association: gene-small molecule associations by differential expression of gene following small molecule perturbation
Measurement: gene expression by L1000 assay

Increased expression (100):
- DHCR7 (7-dehydrocholesterol reductase)
- TIMP3 (TIMP metallopeptidase inhibitor 3)
- HMGCS1 (3-hydroxy-3-methylglutaryl-CoA synthase 1)
- CLDN3 (claudin 3)
- GSDMB (gasdermin B)
- TSPAN7 (tetraspanin 7)
- H2BC8 (H2B clustered histone 8)
- CD24 (CD24 molecule)
- CALM1 (calmodulin 1)
- PRSS2 (serine protease 2)
- SMYD3 (SET and MYND domain containing 3)
- SLC24A3 (solute carrier family 24 member 3)
- CREG1 (cellular repressor of E1A stimulated genes 1)
- CHGB (chromogranin B)
- TPPP3 (tubulin polymerization promoting protein family member 3)
- NCAM1 (neural cell adhesion molecule 1)
- EIF1AY (eukaryotic translation initiation factor 1A Y-linked)
- RAP1GAP (RAP1 GTPase activating protein)
- GALC (galactosylceramidase)
- IDI1 (isopentenyl-diphosphate delta isomerase 1)
- RPS6KA1 (ribosomal protein S6 kinase A1)
- NME7 (NME/NM23 family member 7)
- CDKN1C (cyclin dependent kinase inhibitor 1C)
- TUBA1A (tubulin alpha 1a)
- TXNIP (thioredoxin interacting protein)
- ATP6V1D (ATPase H+ transporting V1 subunit D)
- ARL3 (ARF like GTPase 3)
- CYB5R1 (cytochrome b5 reductase 1)
- ABAT (4-aminobutyrate aminotransferase)
- PCK1 (phosphoenolpyruvate carboxykinase 1)
- WFS1 (wolframin ER transmembrane glycoprotein)
- HPCAL1 (hippocalcin like 1)
- CORO1B (coronin 1B)
- ZBTB18 (zinc finger and BTB domain containing 18)
- SLC46A3 (solute carrier family 46 member 3)
- EFHD1 (EF-hand domain family member D1)
- GDE1 (glycerophosphodiester phosphodiesterase 1)
- RAB11FIP1 (RAB11 family interacting protein 1)
- DES (desmin)
- TGFBI (transforming growth factor beta induced)
- IFI27 (interferon alpha inducible protein 27)
- GPX3 (glutathione peroxidase 3)
- VAT1 (vesicle amine transport 1)
- CETN2 (centrin 2)
- SRGN (serglycin)
- DRC9 (dynein regulatory complex subunit 9)
- GUK1 (guanylate kinase 1)
- MCOLN1 (mucolipin TRP cation channel 1)
- WDTC1 (WD and tetratricopeptide repeats 1)
- KRT7 (keratin 7)
- ALOX15B (arachidonate 15-lipoxygenase type B)
- PHKB (phosphorylase kinase regulatory subunit beta)
- FUCA1 (alpha-L-fucosidase 1)
- TM7SF2 (transmembrane 7 superfamily member 2)
- UCP2 (uncoupling protein 2)
- BNIP3L (BCL2 interacting protein 3 like)
- GNAI2 (G protein subunit alpha i2)
- IGFBP2 (insulin like growth factor binding protein 2)
- ATP6V0D1 (ATPase H+ transporting V0 subunit d1)
- KCTD5 (potassium channel tetramerization domain containing 5)
- MSRB1 (methionine sulfoxide reductase B1)
- PLA2G15 (phospholipase A2 group XV)
- FOSB (FosB proto-oncogene, AP-1 transcription factor subunit)
- MICAL2 (microtubule associated monooxygenase, calponin and LIM domain containing 2)
- DHRS2 (dehydrogenase/reductase 2)
- DCTN3 (dynactin subunit 3)
- G6PD (glucose-6-phosphate dehydrogenase)
- MMP11 (matrix metallopeptidase 11)
- VIM (vimentin)
- AACS (acetoacetyl-CoA synthetase)
- SRD5A1 (steroid 5 alpha-reductase 1)
- PRSS3 (serine protease 3)
- ALDH1A2 (aldehyde dehydrogenase 1 family member A2)
- MUC2 (mucin 2, oligomeric mucus/gel-forming)
- STK17A (serine/threonine kinase 17a)
- ALDOC (aldolase, fructose-bisphosphate C)
- FAM117A (family with sequence similarity 117 member A)
- SLC25A46 (solute carrier family 25 member 46)
- TFF3 (trefoil factor 3)
- SMTN (smoothelin)
- 1060P11.3
- CLTB (clathrin light chain B)
- MGST3 (microsomal glutathione S-transferase 3)
- TUBB2A (tubulin beta 2A class IIa)
- MGP (matrix Gla protein)
- STXBP1 (syntaxin binding protein 1)
- GLRX (glutaredoxin)
- POR (cytochrome p450 oxidoreductase)
- IGHD (immunoglobulin heavy constant delta)
- PDLIM1 (PDZ and LIM domain 1)
- PITX1 (paired like homeodomain 1)
- INHBA (inhibin subunit beta A)
- TSPAN13 (tetraspanin 13)
- SELENBP1 (selenium binding protein 1)
- ACOT7 (acyl-CoA thioesterase 7)
- BBLN (bublin coiled coil protein)
- TRAK2 (trafficking kinesin protein 2)
- WIPI1 (WD repeat domain, phosphoinositide interacting 1)
- FDFT1 (farnesyl-diphosphate farnesyltransferase 1)
- IFI6 (interferon alpha inducible protein 6)

Decreased expression (99):
ADGRG6 ADM AKAP8 ALDH1A3 ANKRD10 ATF1 BCAT1 CA12 CASD1 CCND1 CDKN1B COCH CRIM1 CX3CR1 DCLK1 DKK1 DPP4 DUSP4 EFS EGFR EIF1AX EMG1 EMP3 EOGT EREG
FKBP11 FOSL1 GEMIN4 HMGA2 HNRNPDL HOXA10 IFRD2 IGF2BP3 IPO5 KANK1 KEAP1 KIF2C LPAR1 LY96 LYPLA1 MAFF MDK MECOM MET MRPL15 MRPS2 MRPS30 MYC MYO5C NACC2
NRIP1 NSMAF NUP62 OXA1L PDE4B PFKFB3 PLOD2 PLS3 PNN PRMT1 PRPF4 PTX3 RCN1 RDX RRM2 S100A10 SEMA3C SENP6 SINHCAF SLC35F2 SLC39A8 SLC4A7 SLC7A1 SLC7A11 SLCO4A1
SMAD3 SMAGP SNAI2 SPR SPRY2 SRSF11 STEAP1 SUV39H1 SYNJ2 TBC1D9 TGIF1 TLCD3A TNFAIP6 TNFRSF10B TOP2A TRIB1 TRIP6 TYMS USP1 USP22 VCAN WDR43 WEE1 XIST
